TCF12 KD HUMAN GSE50588 CREEDSID GENE 2789 UP
Homo sapiens, ChEA3 benchmark signatures

Content: genes that go up after a single transcription factor is knocked out, knocked down or overexpressed (GEO study)

Genes (292):
INSM1, ENTR1, LINC00426, NFKBIZ, DMXL2, FAM13B, RRM2B, YEATS4, PRSS45P, TMEM158, MMP7, GTF2H3, FUT4, PLCL1, URM1, FKBP14, SIRAL2, MUC6, EXOC6, LMNA, STX12, KIF7, GOLGA8B, RAB9A, LEMD2,
FASTKD3, SGSM2, ATXN1, SYNJ2BP, DHCR24, BTBD7, SMOX, PTAFR, DDX51, TP53I3, SNTB1, LRRC56, PCTP, SLC30A1, CDC42EP4, FSD2, DYNC1LI2, LHX2, IL2RB, ADAMTS4, MT1F, JUND, TOB1, P2RY11, SLC4A5,
CCR7, ZNF263, POLR2A, ITK, TRMT10C, NCF4, CEBPB, MPHOSPH8, AEN, RND3, PPP1R11, XIST, TUBGCP5, KCNH6, ITGA1, S100A13, SPI1, ERH, DBNDD1, PTGER4, APOBEC3H, ZNF876P, MACROH2A2, COQ7, CXCL9,
ZNF544, USF2, EDN1, FAM177A1, ZBTB35, NEUROG2, GPR137B, ANXA1, PTGER2, HSBP1, MEPCE, REC8, TTI1, TNIP2, MED1, PXT1, AP1G1, CLIP4, BMP2, COL9A2, ZNF518A, CNTRL, DAPP1, WARS1, LY86,
REXO1, MIEN1, ZMIZ2, RBM22, NLRP8, DKC1, MUS81, RINL, MAP2K2, GBP1, JPT2, SFPQ, FAIM, PLAAT4, RAB2B, TBX21, XTBD1, VPS45, HP1BP3, ZNF69, PLIN2, RFX1, ORC6, ZSCAN9, SAP18,
GBP4, H2AC6, ZNF483, FUT8, MSC, ACP5, GAP43, LARP7, USB1, COQ2, LINC01102, ASCL1, AMACR, SFXN3, CREBBP, NASP, FXYD5, TMEM17, SNN, IRAG2, SLU7, LIPE, RMI2, INTS6L, GRIA3,
CYP1B1, TOMM70, BLMH, FGR, IL12A, SERPINA1, POLR1D, MAT2A, SIVA1, CD83, HINT3, MDFIC, MCM8, TMT1A, TIMMDC1, GAL3ST4, SSRP1, FEM1A, TRIM31, MAPK8IP3, VNN2, NPIPB5, TOR3A, SOCS3, ZBTB38,
ARMC1, WFDC2, TRAK2, IRF1, CD86, GSDMB, SNHG15, SRSF8, ELMOD3, LSM8, CXCL10, STAT6, FJX1, MOXD1, TSLP, CMSS1, FARP2, IER3, MID1IP1, LMAN2, HSD17B7, AIRE, GPR18, TXNIP, RAN,
E2F7, ANKRD10, MGMT, TTC14, ABHD8, BCAR3, PHLDA3, MTTP, UBB, CETP, CYB561, MRPL57, RNF126, ZNF512B, NR3C2, RUNX3, XAF1, INPP5E, HIVEP1, HK2, TRAF3IP3, DMAC2L, DTX3, TUG1, TENT5C,
KMO, LYRM2, ZFYVE16, TIA1, L3HYPDH, IFNG, GJC1, BCL3, HMOX1, PDCD7, ASB8, SETMAR, CD40, SNORA84, NCF2, POFUT1, KBTBD8, SNAPC4, HDHD2, GPR55, ACIN1, MYC, REEP5, USP49, NIFK,
CEP19, CPSF4, ING4, FNBP4, INIP, SRPK2, IL18, TMEM70, SLC6A4, DLG4, BATF3, RIPOR2, SRF, CGN, PPM1D, SERPINB6, INTS3, SPEN, NAE1, FABP4, NR2C2AP, AFF1, ZNF132, ZSWIM7, CEACAM1,
HEY1, BMF, ELOVL6, ACTA2, CCR1, CHRAC1, ZNF503, TRIAP1, SF3A2, CTSS, CCDC88C, MAP4K1, WRAP53, PBX3, SETBP1, MMACHC, RNF144A
